Gene set: Nrasg12V Self Renewal Aml GSE49087 3
Species: Mus musculus
Database: Enrichr library RNAseq Automatic GEO Signatures Mouse
Study: GSE49087
Set type: genes differentially expressed between conditions of a GEO RNA-seq study

Up-regulated or higher (250):
1600014C10Rik, Aatk, Abcc5, Abhd4, Abi3, Acp3, Acp5, Adamtsl4, Adap1, Adgre4, Adpgk, Agtrap, Ahnak2, Aifm2, Akap13, Aldh2, Amz1, Ankrd22, Anxa2r1, Apobec1, Arap3, Arhgap9, Arhgef4, Arhgef40, Arid3a,
Arl5c, Asap1, Atp1a3, Atxn1, B3gnt8, Bckdha, Bcl2l11, Bmf, C130050O18Rik, Camkk2, Camp, Capn15, Card10, Cd177, Cd300a, Cd300c2, Cd300lg, Cd302, Cd7, Chil3, Clec4a1, Clec4a3, Clec7a, Cnppd1, Col3a1,
Coro1b, Cpt1a, Creg1, Csf3r, Csnk1e, Ctdsp1, Ctse, Cyb561d1, Cyp27a1, Cyria, Daglb, Dbp, Ddhd1, Dennd2a, Dgat2, Dmxl2, Dnase1l1, Dram2, Ets1, Eva1b, Fam53b, Fam89b, Fbrsl1, Fcgrt, Fhip1b,
Foxj2, Frat1, Gdpd3, Glipr1, Gm12895, Gm12896, Gm15931, Gngt2, Gpr157, Gpr160, Gpx3, Grk3, Gtpbp1, Gucd1, H2-D1, H6pd, Hacd4, Haus8, Hfe, Higd2a, Hpse, Hsd17b11, Hvcn1, I830077J02Rik, Icosl,
Igsf6, Il10ra, Il6ra, Inpp5f, Itgb2l, Jaml, Kctd20, Klf13, Klra3, Kynu, Laptm4a, Ldhb, Lilra6, Ly6a2, Man2a2, Map3k8, Mapk3, Mapkapk3, Mcemp1, Megf9, Mif4gd, Mmp25, Mr1, Mrtfa, Ms4a6d,
Msrb1, Mtus1, N4bp2l1, Naa60, Napsa, Ncoa4, Ndst1, Nedd9, Neurl3, Nfam1, Ngp, Npc1, Numbl, Olfm4, Otulinl, Padi4, Palm, Pbxip1, Peli2, Pfkfb4, Pgam2, Pi16, Pianp, Pink1, Pla2g15,
Plekhg3, Plxnc1, Pnpla7, Ppp2r5a, Pram1, Prcp, Prex1, Pygl, R3hdm4, Rab11fip5, Rabgap1l, Raf1, Ramp1, Rap1gap2, Rasgrp4, Rassf3, Rassf5, Rcbtb2, Rcsd1, Rell1, Relt, Rflnb, Rhob, Rilpl2, Rin3,
Rmnd5b, Rnf166, Rnf167, Rogdi, RP23-402O17.1, Rtl5, S100a8, S100a9, S1pr4, Sash3, Sat1, Satb1, Sbk1, Scarb2, Sdccag8, Selenbp1, Sema4b, Sla, Serinc5, Sgk1, Sgpp1, Sh2d1b1, Sh2d3c, Sh3glb1, Siglecg,
Siglech, Slamf7, Slc15a4, Slc22a15, Slc2a3, Slc36a2, Slc46a3, Slc49a3, Slc49a4, Slc8a1, Smim5, Snrk, Socs2, Sorl1, Sort1, St3gal4, Stk24, Stk38, Sun2, Svip, Syk, Syne1, Tbc1d10c, Tbc1d16, Tbc1d20,
Tbc1d8, Tcp11l2, Tesk2, Tfeb, Tfec, Tgfbr1, Tlr8, Tmcc1, Tmem131l, Tmem165, Tmem51, Tmub2, Tnfrsf1b, Tpd52, Trp53inp2, Ttc7, Usf1, Vav2, Vps54, Ypel2, Ypel3, Zfp703, Zfp704, Zfp949, Zfyve27

Down-regulated or lower (250):
Stip1 Pdia4 Scd2 Kif20a Abce1 Prr11 Pus7 Impdh1 Tars1 Prmt5 Lamc1 Hmga1b Bop1 Dut Tsr1 Cdk1 Mybbp1a Srm Spred1 Mmp12 Mid1 Mad2l1 Cct2 Rbbp7 Mid1ip1
Rpf2 Tubb4b Nop2 Msr1 Mcm5 Rgs18 Thyn1 Bub1 Wdr75 Ctnnd2 Rpn1 Uhrf1 Sms Mcm3 Anln Tagln2 Ckap2l Thop1 Arhgap21 Hnrnpa1 Pid1 Pcna Hnrnpab Shmt2 Itsn1
Prc1 Ckb Fhl3 Set Tacc3 Etv1 Ncaph Ahcyl Tubb6 Adam8 Nop58 Ctps1 Cdca3 Ddb1 Ccna2 Rad51 Emp1 Rps2 Serpinb8 Ranbp1 Brca1 Cks1b Nomo1 Tcof1 Lpl
Nop56 Rgl1 Cct7 Tmem171 Scd1 Birc5 Eef1e1 Hmga1 Pclaf Rpl12 Morf4l2 Lars1 Qpct Cad Kpna2rt Ccl9 Prtn3 Mcm2 Ptpn7 Hcar2 Xpot Prmt1 Itpr3 Magohb Wdr43
Manf Sae1 Gramd1b Bcat1 Ccnb1 Rsl1d1 Ybx3 Mast2 Dusp6 Gm2223 Rpa2 Ect2 Mettl1 Cdca7l Pdia6 Hsd17b12 Nup205 Gstcd Ccl2 Rcc1 Anp32e Vars1 Eprs1 Tcp1 Gspt1
Top2a Ctsg Smyd5 Psmd14 Stmn1 Cdc42bpg Hk3 Ehd1 Fam111a Cstf2 Lig1 Rars1 Eef1g Tnfsf9 Mthfd2 Plk1 Iars1 Nusap1 Ube2c Nsun2 Cct3 Trip13 Psat1 Hsp90aa1 Eif3b
Dab2 Bcl2l1 Ruvbl1 Sdf2l1 Jpt2 Acsl3 Fkbp4 Usp14 Tpx2 Eif2s1 Egr1 Rps2-ps10 Mcm6 Uchl5 Rrm1 Etv4 Hsp90ab1 Pkm Tubb5 Etv5 Ccnd1 Ostc Aurka Nucleolin Lgals1
Slc1a5 Ccl4 Ftsj3 Nolc1 Kcnn4 C1qbp Rcc2 Gtpbp4 Lmna Cdk6 Fads2 Dok2 Gm9531 Ccl7 Pa2g4 Psmg1 Yars1 Fasn Trim35 Mybl2 Klra2 Odc1 Phgdh Plau Ndc1
Rrp12 Spred2 Creld2 Erh Ubash3b Dmpk Peak1 Rbpj Mcm7 Hars1 Ifrd2 Atp2a2 Rasa2 Slc20a1 Eif4e Rrs1 Rrm2 Mtss1 Kcnk13 Mdh2 Hyou1 Chchd4 Npm1 Bysl Ddx21
G3bp1 Cep55 Ruvbl2 Aldh18a1 Ccnd2 Hspd1 Nxpe5 Rangap1 Myc Mthfd1l Lmnb1 Cdk14 Utp4 Slc25a1 Pdpn Nsd2 Slc39a14 Cdca8 Hip1 Asns Mdn1 Usp10 Rad23b Ran Metap1
